BRD-K35230457
Homo sapiens, Harmonizome dataset LINCS L1000 CMAP Chemical Perturbation Consensus Signatures

Set type: small molecule perturbation
Association: gene-small molecule associations by differential expression of gene following small molecule perturbation
Measurement: gene expression by L1000 assay

Increased expression (231):
FAM149B1, TINF2, B9D2, LSM6, HAUS4, PARL, SMARCE1, SLFN12, ASH2L, AIP, KYAT3, RBM23, JMJD7, FAAP24, MSL1, PMF1, PRKAG1, PAQR4, C14orf93, PAX9, VAPB, KAT5, ZNF282, MYO19, TIA1,
WARS2, MYC, TMED1, TYMS, DNAJB12, PIGB, ZNF33B, SLC25A24, RFC4, EIF2B5, HNMT, DGCR11, LRRC61, DLK2, MDFI, MECR, MYOM1, SCMH1, RBM3, IER3, UMPS, ALOX15, PSMB5, TRMT13, SETDB1,
NELFCD, GEMIN2, USF2, SARS2, UTP25, POFUT1, ASMTL-AS1, MUC6, CIRBP, PIGO, CCKAR, CASP4, PAK4, LUC7L2, PCDHB12, NDUFB2-AS1, MKS1, LARP7, PARP3, ANP32B, SLC25A30, CHMP6, NDUFB5, UBE2Z, TRPC4AP,
FASTK, TBCB, ARF5, ZBTB14, FAS, ACP2, WTAP, UBE2V2, VCPKMT, FAM32A, TWF2, WDR82, CCT6A, RAN, LSM1, ASCC1, RNF138, ANAPC13, EXOSC7, EXOSC8, RFC2, GTF2A2, CHCHD2, EZH2, PRKD1,
DLGAP1, FADD, CAPZA2, TOE1, NDUFS4, DMAC2L, MMACHC, METTL9, POGLUT2, MRPL11, OPA3, CLUL1, VTI1B, TRIP13, ABT1, IER3IP1, RTRAF, BASP1, SDHC, HOXA10, MMP14, STATH, KCNE2, ZNF185, GLMN,
GPSM2, ALX1, CCND1, ATPAF2, PTPN2, TCF12, YIPF2, POLD2, FAM13C, ITPA, SPAG16, DCPS, ARPC1B, POLR2H, MLH1, SUMO3, BDH1, NKX6-1, SENP3, RRM1, ARPC3, COQ3, COPS6, OSGEP, DDX54,
CCDC90B, UEVLD, CLNS1A, LIG1, F11, ACTR1B, MGAT2, TFF2, DCTPP1, TTC4, PCID2, TMEM134, MYNN, PLA2G2D, CYREN, FRS3, GPX2, LCMT2, C1orf216, HNRNPF, OLFML2B, PDHB, PTGES2, ARHGAP45, CEP63,
IL15RA, PCDHB13, EYA2, RNF141, WSB2, PEA15, AQP5, SDR39U1, PEX19, STAMBP, ZPR1, ZNF133, ELSPBP1, MRPS28, CDC123, ARNT, DCLRE1A, PITX1, C1QL1, SUCLG2, ZFAND1, FIBP, TTC31, ICE2, MANSC1,
TCF25, GMFB, RSRC1, HNRNPDL, SPAG7, TM2D1, CHERP, ZBED5, LINC00472, PVR, THOC1, VPS52, SLC35B1, CCS, UQCRFS1, CYP2C18, COG4, GFUS, SPDL1, TMEM248, ZNF467, KATNBL1, HEMK1, NCAPG2, MAGEA3,
DUSP12, PYGO1, CACNG5, EPS8L2, GIN1, OR1A1

Decreased expression (204):
IL2RG, IFI6, PARM1, MX1, ISG15, TESK2, TRAF3IP3, LGALS3, PPP1R14D, TEK, IFI27, GPATCH2L, PPP3R1, RUNDC3B, STAT1, KCNAB3, SCN4A, ENTPD5, MYCT1, INSRR, GYPA, RBBP5, WRNIP1, RAPGEF5, GNRH1,
SLC47A1, SLC35D1, RGSL1, RHD, SEPTIN6, GRN, MTM1, DGCR5, ZZEF1, SLC17A1, BBX, UGGT1, ABCB9, CDH1, CBX7, SEC31A, HBS1L, GALR3, CUL3, VLDLR, SMG7, EZR, ICAM4, SPIB, TMEM158,
MYL4, EPRS1, KCNJ1, SLC16A2, IFI44L, DNAH9, EPB41, PRLR, CNGA3, CHD1, FBLN5, COPG1, DEPP1, SPTA1, SLC9A1, TSPAN7, SH2B1, GAPVD1, RSAD2, INPP4A, TGFB2, DNAI4, TMCC2, VCL, AMMECR1,
KPNA6, EMCN, MAP2K3, SLC7A9, PAQR3, ZBTB7A, NEDD4L, TIMM44, CD7, LPIN1, COBL, ZNF549, ABHD6, JCAD, SNX29, REPS2, HLA-DQA1, POU2F3, EPB42, CDC14A, ZFC3H1, CA4, UQCRH, PIP5K1B, POLR3G,
ACSS3, CD5L, WFS1, HAGH, IRF7, TST, GSTA3, JAKMIP2, TAS2R4, RIC8B, SCLY, FLAD1, ZG16, SLC46A3, RANBP10, BBLN, CAPRIN2, CBLL1, ICAM5, CCDC47, AREL1, SPRY4, MT4, ATG2B, VAMP2,
RHCE, SAP30L, FZD4, FGF1, MACO1, PSIP1, HERC5, SLC22A6, OGT, PROSER1, USP9X, SAP18, SLC9A2, MAN2A2, CES3, MOSPD1, RNASE3, GIPC2, TUFT1, SULT1A2, UMOD, CCNA1, ANK3, HMBOX1, TXLNG,
FAM117A, CDKN2A, SETD3, ITGB1BP2, INPP5K, LTK, ABCG2, IQGAP1, AHSP, TOPORS, KDM4C, DPP4, SLC27A6, SBNO1, MBD1, IL33R, EIF5B, POMT1, CREB3L2, ZDHHC14, FOXO3, PCBP3, EOLA1, SPAG9, TIAM1,
CUBN, AFF1, STAU1, VWA5A, ECHDC2, HMOX1, DUS1L, MKNK2, CHP2, KDM5A, HSD17B6, DENND2A, ACTL8, TMLHE, ATG4A, FKBP1A, NPHS1, USP34, PADI2, APOBR, JOSD1, MYH15, INSR, OTUD4, GNA14,
TMEM183A, IFIT1, ADAR, KCTD13
